# Tucidinostat_HepG2/C3A

Organism: Homo sapiens
Source: Harmonizome dataset Tahoe Therapeutics Tahoe 100M Perturbation Atlas
Set type: drug perturbation
Association: gene-drug perturbation associations by differential expression of gene following drug perturbation
Measurement: gene expression by RNA-seq

Tucidinostat perturbation in HepG2/C3A cell line (Tahoe Therapeutics)

Increased expression (100):
SERPINA1, IGF2, AKAP12, PLOD2, DST, SAMD4A, FAM107B, NDRG1, INTS6, PDLIM5, HIVEP2, GAPDH, MT2A, P4HA1, CRIM1, SERTAD2, APLP2, VEGFA, GBE1, MBNL2, ADARB1, SLC9A1, TIMP1, TTC3, AFF1,
ANKRD1, ARHGAP26, RYBP, ZSWIM6, PALLD, ABTB2, HSP90AB1, TIMP2, FLNB, NABP1, EXT1, MACF1, P4HB, JARID2, CCDC88A, UBC, FOXP1, POTEF, MYO6, FOSB, SORBS1, PLIN2, NEDD9, KYNU, BNIP3L,
SDC4, SPTAN1, TNS1, ARL15, SYNE1, EZR, GAREM1, ERN1, ACSL5, ARIH1, TEAD1, GRB10, PFKFB3, SRRM2, CYB5R3, STC2, HOMER1, FERMT2, CADM1, SRRM1, ATP2B1, BRD2, SVIL, IGFBP3, NEDD4L,
FTL, TLE4, GLS2, TBC1D8, PCBP2, PRKCA, GK, SLC4A7, RCOR1, AKAP13, NUP58, FAM13A, SLC1A2, CLIC4, PRKCE, MCTP1, SEPTIN9, SMURF2, CPEB4, CNNM4, CAPRIN2, SKAP2, ATXN1, SMYD3, ATF7IP2

Decreased expression (100):
APOB, FNDC3B, GPC3, FN1, TPT1, ACSL4, SERPINE1, ELL2, MAML2, TM4SF1, A2M, LRMDA, VPS54, NKD1, ZMYND8, EML4, TRIM26, GPAM, ITPR2, ROBO1, ERRFI1, MDM2, NPAS2, SNTB1, RBM39,
AFDN, SLC6A14, OSMR, EHBP1, SESTD1, PEG3, RPS24, SLC38A2, DDX5, GPC6, TFPI, MAGI2, HIF1A, NRIP1, CFB, NCOA7, MAP4K4, STAT1, ABCA1, KIAA1217, SPTBN1, ARFGEF2, HSPD1, PTPRM, MBNL3,
ACTN4, ITIH2, JMJD1C, UBE2D2, KDM7A, ATP1B1, HSP90B1, ARL5A, IGF2R, HLF, IGFBP1, MRTFA, TMEM123, IGF1R, FBF1, CRLS1, SORL1, RERE, ACSS3, RRBP1, SERPINA3, ANKRD10, ITGAV, FAM135A, TM9SF3,
RALGAPA2, HS2ST1, PTPN12, RPL26, MSI2, TGFBR2, MALT1, ARHGAP5, TLK1, B4GALT5, CNOT2, RPS6KA3, WDFY2, ABTB3, NAP1L1, DCBLD2, ATP10A, DNAH17, TMSB10, ARL6IP1, ZFHX3, SLC7A2, SOX5, ROCK2, RPL31
